Gene list: quipazine-5887
Species: Homo sapiens
Database: Harmonizome dataset CMAP Signatures of Differentially Expressed Genes for Small Molecules
Set type: small molecule perturbation
Association: gene-small molecule associations by differential expression of gene following small molecule perturbation
Measurement: gene expression by microarray

Increased expression (98):
AIM2, ALDH2, AP1S1, ARMC6, AUTS2, BCL2L11, BMAL1, BMP7, CABP2, CACNA1A, CACNA1I, CALML3, CAMK2B, CCL27, CCNJ, CCNO, CDK13, CELF2, CISH, COL4A1, DESI2, ELF3, EMID1, FBXW7, GRIK5,
GRIP2, H4C4, HEXIM1, HSPB6, ICOSLG, IDH2, IGHG1, IL11, KCNAB1, KCTD17, KLHL36, KYNU, LOC390998, LOC644450, LPAR4, LRRC61, MAGI2, MAPRE2, MATN3, MBNL2, MCC, MMRN2, MNDA, MTA2, NEK11,
NFX1, NPY6RP, OAS1, OSBPL10, PATJ, PAX2, PDE10A, PDE4DIP, PIK3IP1, PLD2, PPP4R4, PRKACG, PTGDS, PTN, PTPN22, PTPRCAP, RAB3GAP2, RAD51B, RAD52, RAPGEF5, RGS17, RNASE2, SCARF1, SCIN, SIKE1,
SLC16A6, SLC25A37, SLC46A3, SLC9A8, SNTB1, SOS1, SPINK5, SPN, STX7, SYCP2, TCF12, TCF15, TP53I11, TSPAN8, TSSK2, UTP14A, VNN2, WDR62, WNT7A, ZBTB22, ZMIZ2, ZNF117, ZNF358

Decreased expression (98):
- ABHD4 (abhydrolase domain containing 4, N-acyl phospholipase B)
- ACADSB (acyl-CoA dehydrogenase short/branched chain)
- AGPAT3 (1-acylglycerol-3-phosphate O-acyltransferase 3)
- ANKZF1 (ankyrin repeat and zinc finger peptidyl tRNA hydrolase 1)
- APOL6 (apolipoprotein L6)
- APOLD1 (apolipoprotein L domain containing 1)
- ARB2A (ARB2 cotranscriptional regulator A)
- ATG7 (autophagy related 7)
- BCL11B (BCL11 transcription factor B)
- BCORL1 (BCL6 corepressor like 1)
- BRAF (B-Raf proto-oncogene, serine/threonine kinase)
- BTC (betacellulin)
- CCNT1 (cyclin T1)
- CDADC1 (cytidine and dCMP deaminase domain containing 1)
- CDKN2D (cyclin dependent kinase inhibitor 2D)
- CHMP7 (charged multivesicular body protein 7)
- CIRSR (corepressor of RBPJ and splicing regulator)
- CNTNAP3B (contactin associated protein family member 3B)
- CST6 (cystatin E/M)
- CYP2J2 (cytochrome P450 family 2 subfamily J member 2)
- DZANK1 (double zinc ribbon and ankyrin repeat domains 1)
- EFNA3 (ephrin A3)
- ERCC1 (ERCC excision repair 1, endonuclease non-catalytic subunit)
- FAAP100 (FA core complex associated protein 100)
- FAM53B (family with sequence similarity 53 member B)
- FBXL15 (F-box and leucine rich repeat protein 15)
- GALT (galactose-1-phosphate uridylyltransferase)
- GARRE1 (granule associated Rac and RHOG effector 1)
- GATB (glutamyl-tRNA amidotransferase subunit B)
- GRWD1 (glutamate rich WD repeat containing 1)
- H2AC13 (H2A clustered histone 13)
- H2AC17 (H2A clustered histone 17)
- HAMP (hepcidin antimicrobial peptide)
- HOXC10 (homeobox C10)
- IGFLR1 (IGF like family receptor 1)
- IL4R (interleukin 4 receptor)
- IL6 (interleukin 6)
- ITPKC (inositol-trisphosphate 3-kinase C)
- KMT5A (lysine methyltransferase 5A)
- KRT31 (keratin 31)
- KRT75 (keratin 75)
- LIG1 (DNA ligase 1)
- LIMS2 (LIM zinc finger domain containing 2)
- LRP3 (LDL receptor related protein 3)
- LY6G5C (lymphocyte antigen 6 family member G5C)
- LYPD3 (LY6/PLAUR domain containing 3)
- LZTR1 (leucine zipper like post translational regulator 1)
- MAP6D1 (MAP6 domain containing 1)
- MAZ (MYC associated zinc finger protein)
- MCRS1 (microspherule protein 1)
- MCTP2 (multiple C2 and transmembrane domain containing 2)
- METTL25B (methyltransferase like 25B)
- NPM3 (nucleophosmin/nucleoplasmin 3)
- NRSN2 (neurensin 2)
- NUDT11 (nudix hydrolase 11)
- NXPE3 (neurexophilin and PC-esterase domain family member 3)
- PALMD (palmdelphin)
- PARD6A (par-6 family cell polarity regulator alpha)
- PIM2 (Pim-2 proto-oncogene, serine/threonine kinase)
- PMCHL1 (pro-melanin concentrating hormone like 1 (pseudogene))
- PRPH (peripherin)
- PRSS16 (serine protease 16)
- PTGES2 (prostaglandin E synthase 2)
- PTGFR (prostaglandin F receptor)
- QTRT2 (queuine tRNA-ribosyltransferase accessory subunit 2)
- RAB17 (RAB17, member RAS oncogene family)
- RAB3A (RAB3A, member RAS oncogene family)
- RAD54L2 (RAD54 like 2)
- RGCC (regulator of cell cycle)
- RPL13P5 (ribosomal protein L13 pseudogene 5)
- SCAMP4 (secretory carrier membrane protein 4)
- SCN1B (sodium voltage-gated channel beta subunit 1)
- SEC61A2 (SEC61 translocon subunit alpha 2)
- SGK2 (serum/glucocorticoid regulated kinase 2)
- SHPK (sedoheptulokinase)
- SIK1 (salt inducible kinase 1)
- SLC39A7 (solute carrier family 39 member 7)
- SLC8B1 (solute carrier family 8 member B1)
- SLITRK5 (SLIT and NTRK like family member 5)
- STAG3L4 (STAG3 cohesin complex component like 4 (pseudogene))
- STARD13 (StAR related lipid transfer domain containing 13)
- STEEP1 (STING1 ER exit protein 1)
- TAF15 (TATA-box binding protein associated factor 15)
- TAGLN3 (transgelin 3)
- TCTN1 (tectonic family member 1)
- TENM4 (teneurin transmembrane protein 4)
- TESK2 (testis associated actin remodelling kinase 2)
- TRAF6 (TNF receptor associated factor 6)
- TRAIP (TRAF interacting protein)
- URB2 (URB2 ribosome biogenesis homolog)
- WDR91 (WD repeat domain 91)
- ZNF10 (zinc finger protein 10)
- ZNF204P (zinc finger protein 204, pseudogene)
- ZNF215 (zinc finger protein 215)
- ZNF230 (zinc finger protein 230)
- ZNF35 (zinc finger protein 35)
- ZNF592 (zinc finger protein 592)
- ZNF671 (zinc finger protein 671)
